Organism: Homo sapiens
Source: Enrichr library Sciplex Drug Perturbation Signatures 2025
Set type: genes differentially expressed after treatment with a drug or compound
Resource: https://jaspar.elixir.no/

Up-regulated or higher (498):
CEACAM6 FBXL7 PCDH9 TCF7L2 CYP1B1 TRIM2 MARCHF1 PDLIM5 CASK PERP CALD1 BACE2 MIPOL1 BBS9 NKAIN2 AKAP13 PPM1E CCNG2 PABPC1 SPTB NBEA WWOX TANC2 PTGR1 EXOC6B
RAPGEF5 FHIT C1GALT1 EPAS1 AKT3 KRT10 RHPN2 BMP6 CPNE4 SLC41A2 PPP1R9A ACTG1 DSG2 PTPRS MEGF9 EXT1 CHST11 CTSH CAVIN1 RBM47 ATP2B1 GREB1L ITGA6 OXR1 SRD5A3
TOR1AIP2 KANK1 PRKCSH MCTP2 SLC17A5 CTNNA3 SLC44A1 LRRFIP1 MEGF8 TOX2 TXNRD1 UBR1 RABGAP1L ENPP1 TFPI CD2AP SLC35F4 AKAP6 FSCN1 ATP2B4 ATP2C2 APOD USP25 NRXN2 ID2
PLAC1 PITRM1 BCAS1 PTPRD SAMD12 S100P PAWR RPS6KA2 IDH1 H3-3B JAZF1 EPHA6 HSDL2 SPTBN1 KRT81 AGO3 KYNU ATG10 CRIM1 ROBO2 TNFAIP8 BRWD3 EGFL7 FGFR1 ERC2
NHS LUC7L3 RPL3L EML5 METAP2 SSH2 CTNNA1 RNF149 ITGA3 FRMD5 TES TNFRSF21 IMMP2L TENM1 KIAA1958 FBXO16 TSHZ2 RCAN2 KIF13B EFNA5 SOX4 TTBK2 SLC22A23 ERBB4 ABCC1
KRT19 TNIK DOCK5 NRG3 TTC39B IFRD1 MARCHF10 NEDD4 CYP24A1 SKAP1 SUCO CACNB4 ARHGEF28 CYTH3 SYT1 BASP1 HS6ST3 SEMA5A DNAH14 NCAM2 GHR MINDY3 NMNAT2 PCNX2 CAB39
PALLD MPZ CDK14 SKAP2 HS3ST5 CLMN PICALM MYO5A HDAC9 GSK3B GAREM1 MAN1A1 FN1 IGF2BP2 OSBPL8 PTPN1 PHF21A ENTREP2 SPIRE1 SEPTIN11 HMGCLL1 DOCK4 PHLDB2 S100A9 ABCC4
LASP1 PRSS23 FLOT1 DOCK3 ITPR2 MEF2A RORA MCC PTPRK SEL1L3 DHRS2 IDH2 THEM4 LSAMP TMEM65 PLEKHH2 RIC8B CEACAM5 STK39 AAMDC SLC11A2 CCNYL1 ENOX1 ADAM22 RGS9BP
CAMK1D SFTPA2 PPCDC PADI3 PPP1R21 ALCAM MTSS1 LUZP2 ATXN1 STON2 PDE4D SELENOP BMERB1 UST LIMCH1 MYCBP2 FOXP2 FBXL2 SUPT3H DPYD EFR3A SCD ACSL3 ARHGAP12 STX3
SIK3 CD36 TMOD2 SLC6A14 WDR44 ELOVL4 RERE TIMP2 MACROD2 SLC16A10 LAMB1 MSRB3 DIAPH2 ABCG1 FMNL2 KRT20 SLIT2 SLC4A8 DPEP2 MAP1B ZNF367 MTUS2 GLCE TACC1 XRRA1
UBE2E2 STOX2 NAV2 RAPH1 XYLT1 DST DSPP WDR20 KDM5B GOLM1 MDGA2 PDE8A FRY PKN1 CRACD PHTF2 KMT2E PAG1 AQP3 FYN ZKSCAN1 IL1RAPL2 POTEF GLS2 CDK19
GRK5 JPT1 SASH1 CNTN4 PMEPA1 CCSER2 SHOC2 TSPAN5 PRICKLE2 RYBP PYGL MAP3K13 KYAT1 MORC4 IGF2R NPC1 LPIN1 HIP1 TUSC3 CDH2 ARID5B KIAA1217 UGGT2 PRXL2A FGD6
KIF5C VPS13C CDYL CLU EDA SYNJ2BP IER3 NES NPTXR NKTR UBL4A NOVA1 TUBA1A ACOXL MBOAT2 ARHGAP26 KRT8 KALRN PTEN EGLN3 KLF5 RIMS2 MLXIP HLA-B MAPRE2
TRIM37 DCLK1 SORCS1 SH3GL3 CDH18 RAB3B SLC35D4 SH3PXD2B ZBTB20 BZW2 PIAS1 CCSER1 MYH14 EML6 SCD5 SCARB2 TMSB10 ATP2C1 ZNF608 AFAP1 KRT18 FGF13 TRAFD1 ACACA CCDC88A
G3BP1 UGCG MGST3 HS6ST2 VMP1 OSBPL6 NRXN3 ID3 RUNX1 S100A10 RNFT2 CTNND2 ABCC3 STX2 ADGRV1 OTUD7B ARHGAP9 GRAMD1A ROBO1 MLLT3 RNF144A PLOD2 KLHL8 AAK1 SLC23A1
RAB8B PIBF1 RPS20 ELL2 SKIC3 PEAK1 CA4 NCKAP5 CBL RIC1 COL5A1 VAT1L LIFR AUTS2 AFF3 SLC6A6 LIMA1 KIF5B FADS2 MYO6 PSD3 CD24 CYFIP2 RRAS2 SMYD3
ANXA2 NCAM1 BMP7 CDPF1 SNX27 CEP112 VDAC2 TBC1D8 TSPAN15 CADM2 RPS6KA5 SDK2 DENND5B PTPN12 STXBP1 SLC4A7 PANK3 FTH1 RAB31 RALGAPA2 JARID2 GRIK5 MUC16 LURAP1L CRYBG1
ITGB1 CADPS2 ARMH4 SLC9A1 UBE2H CDHR3 ABLIM1 AGTPBP1 ARL15 NIN PLCB1 S100A14 JAKMIP2 PRKG1 HEATR5A FNDC3B IRF2BPL ELOVL5 RSU1 B4GALT5 ZSWIM6 ACSL4 XPR1 RNF24 COL26A1
RASGEF1B CHRM3 ADD3 KTN1 SPSB1 MKNK1 OTUD7A TARBP1 BAIAP2L1 CYRIB RGS17 PTPN13 ADAMTS17 SCPEP1 AHNAK2 NCOA3 MXD4 MARCKSL1 MUSK RIPOR3 NR6A1 ST3GAL1 HLTF SPTLC2 PCNX1
MAPK8 PSME4 CADM1 RARB BCL2L11 PRKCA RAB29 NREP TMTC2 ZFAND3 AKR1C2 MRC2 PLPP1 MAPK10 AFF1 ZNF217 FAM135A TEX14 ROCK2 TMEM135 DENND4A ANXA1 FAM13A

Down-regulated or lower (500):
BIRC6, CXXC5, SLC39A6, INTS2, TUG1, BCAS3, TOP2B, ADAMTS19, RBMX, RPN1, DLG1, RPS21, PPP6R2, CCT3, RTF2, FARS2, SEMA3C, TAF1, MLEC, HSP90AA1, BMPR2, TLK2, CHLSN, RPRD2, ERBIN,
HSPA9, ARID2, VPS13B, PFN1, PITPNC1, MACROD1, SLC24A3, CARM1, ACBD6, CHCHD3, RPS29, CENPP, LRP1B, TBC1D5, AMZ1, ATOSA, PARD6B, CAMKMT, MAP4K3, FAF1, SET, TMEM64, LGALS3BP, SCUBE2, CELF1,
WWP2, RNGTT, LMBR1, SPINT2, SULF2, TPM4, EVL, ASH1L, BCAS4, QRICH1, AVL9, SYTL2, CKAP5, KATNIP, STRN, ASPM, XBP1, BTBD7, TOGARAM1, GSE1, KDM2B, YY1, NDUFS1, MYOF, GREB1,
THADA, ABCA12, SETDB1, ITPRID2, NTN1, EIF3B, TMEM192, FBXL17, ELF2, RPS18, THSD4, ATAD2, UBE2R2, ATAD2B, RPL28, BAZ2B, MAST4, TBC1D9, EIF4B, YME1L1, NSD2, PRLR, CALCR, AREG, IRS1,
HNRNPUL1, NSD1, DDX6, FBXL20, ATP9A, DIP2C, MDN1, DNMBP, ARID1B, SPTSSB, SH3D19, FKBP4, USP34, EMP2, ANKRD11, RPL6, PRKCE, SLX4IP, SKA2, SBNO1, RPS5, CALR, GNAQ, HDGFL3, ATXN7,
ADCY1, CNKSR3, KAZN, RCOR1, CLIC4, R3HDM2, TMED10, MTDH, TPD52L1, SIPA1L3, INPP4B, WAPL, PLXDC2, CELSR2, YWHAE, CLOCK, APBB2, CDC42BPB, PPDPF, MREG, CSDE1, LDLR, PTGES3, ABR, LOC112694756,
IGFBP4, VPS51, PIK3R1, GPHN, RPS2, ZMYND11, IGF1R, SCRN1, LDLRAD4, TOM1L2, NUCKS1, IGFBP5, CAPNS1, SENP6, SERINC5, CANX, OLA1, ADGRG6, HIF1A, ADNP, STAU1, LYPD6B, ESRP1, KMT2A, ARSG,
RPLP0, SACK1B, RPL12, ENOSF1, NOS1AP, PPP2R5C, ZMYM2, AGAP1, FBXW7, VCP, LTAP1, CUX1, LPCAT1, CCND1, MAU2, GFRA1, XRCC5, LRIG1, KMT5B, GTF2I, RPL37A, TMPRSS4, CTCF, PSMD5, RNF168,
PPM1G, SMIM14, MYO5C, PBX3, RPL13A, MAP3K1, ELAPOR1, HNRNPF, CDKAL1, SH3BP5, MED13, RPL35, FANCA, ZNRF1, MKI67, CUL3, RSF1, TFF3, HMGB1, PKP4, PHACTR2, RPL36, ECPAS, VTI1A, VPS72,
TMCC1, CTBP2, TCF25, GOLGA4, RNASE12, PLEKHA7, PKM, FNBP1, AKAP9, GNAS, PKIB, SRRM2, NFATC2IP, CREBBP, FAU, RALGPS2, KDM2A, TPI1, PDPR, PPIB, TFAP2C, ATP5F1B, CSTPP1, CTDSPL2, RPS11,
TMPO, MTCL2, TET3, CTSD, KAT6B, ERBB3, PUS7, ESR1, JUP, TOP1, BRIP1, PAFAH1B1, MAML3, HELZ, SUPT6H, UGDH, YWHAZ, ABAT, STARD13, P4HB, CBX5, CAPZB, GAN, FREM2, RPLP2,
PAN3, CCDC170, SLC25A2, STX16, LAMP1, SF3B2, RPS8, NRCAM, MBTD1, COX6C, RC3H1, CMIP, ACTN4, PRRC2C, CLDN3, ITGB4, SMARCC1, HECTD1, AK1, TFF1, OSBPL10, ENO1, PSMD6, RPS24, UBR5,
STC2, VKORC1L1, PPP1CA, SNRPB, UNK, SIDT1, TGOLN2, ZDHHC20, SIL1, CSNK1A1, PRKRIP1, PDIA6, HSPB1, RBM39, RPL15, CYB561, PGR, PRR11, TRAPPC9, BAZ1A, TRIM33, GAPDH, SRSF4, REV3L, DOP1B,
FOXO3, IFI6, SLC38A1, RPL14, MLPH, CLTC, ELP2, BAZ1B, LARP1, PPP2R5E, SHANK2, PRKAR1B, LONRF2, KPNB1, RPL30, ASXL2, MGMT, ABCC5, GATAD2B, DDX46, NCOR1, NECTIN2, SDK1, RPL31, STAG2,
TUFM, NT5C3A, LPP, RPL19, PKN2, APP, ELOF1, RPS4X, AP2M1, HDLBP, SETD2, NMD3, DTNA, CD63, ZMYND8, UVRAG, RNASE3, COP1, LARP4B, RABGAP1, ARID4B, APPBP2, OGA, TNRC18, COX8A,
SRMS, SON, TBK1, NHP2, NRIP1, FMN1, PDS5A, RPL23A, TRPS1, CCNI, SND1, DSTN, ZRANB3, TCF20, FBXO11, GPC6, ABL1, SEC61A1, ATXN7L1, LLGL2, NSMCE2, CDK13, DENND1A, EXOC4, HP1BP3,
DNAJC5, NHSL1, LARGE1, TMEM150C, SRGAP1, RPS3, SLC7A2, RXRA, PARN, EIF3I, CCDC12, GTF2IRD1, UIMC1, TNPO2, MED13L, ADAR, MAPKAP1, DNAJB6, RPS6KB1, ABHD2, ALMS1, HSP90AB1, STAT3, TTLL10, FANCD2,
BRCA2, NEBL, NRP1, PUM2, XPO1, GATAD2A, TRIO, RPL29, PRKDC, LRIF1, RASSF8, SFXN2, PA2G4, ZFHX3, NCAPD2, RPSA, SIPA1L1, PPP1R13B, HNRNPAB, BCL2, LRBA, MROH1, ZC3HAV1, UBE2K, JMJD1C,
MALRD1, SEPTIN9, MCCC2, APRT, UBE2D2, DLG5, PBX1, PSMB7, EZH2, CUEDC1, UBE4B, THRAP3, TET2, DCAF7, SUMO2, NCOA2, SGCG, MSI2, CEP350, EHMT1, TMEM164, CACNG4, GATA3, BPTF, TBL1X,
NPEPPS, ENSA, NR2F2, MRPL13, DOCK1, BRF1, RPS6, EIF4G1, EEF1D, GLYR1, EEIG1, EPS15L1, SPIDR, TRPM7, TENM3, HM13, DCDC2, PTPRG, YWHAB, PATJ, BRD4, GNB1, DNM2, DLC1, RPL32

Set: MCF7 ENTINOSTAT 10UM 24H
